# sickle-cell anemia DOID-10923 human GSE16728 sample 506

Organism: Homo sapiens
Source: Enrichr library Disease Perturbations from GEO
Set type: genes differentially expressed in disease samples or models against controls
Resource: http://www.ncbi.nlm.nih.gov/geo/

Up-regulated or higher (452):
LOC100505878, TPTE2P2, ABCC13, SLC1A5, OAT, DMRTA2, WBP2, NCOA4, ARHGDIG, TRIM58, PDE2A, PTTG3P, TMEM14C, PIP5K1B, FIS1, GRINA, EPB41, DPM2, PIP4K2A, E2F2, CARM1, FOXO3, RHD, MICAL2, LOC729870,
SMIM24, SBF2-AS1, SNCAIP, ARHGAP39, RSRC1, HMBS, SPMIP2, UBAP1, FOXO3B, SNCA, GNA12, DAP, TUBB2A, ATG14, PPP3R1, AQP5, RNF11, SELENOK, MYL4, VTI1B, BLOC1S6, LMNTD1, ZNF23, ATOSB, TMEM63B,
GALNT4, TLX3, BMP2K, FECH, SPECC1, SLITRK1, MAP1LC3B, BBOF1, CNPPD1, TMEM200B, PAQR9, KLC3, OPTN, ENDOD1, UBL7, FHDC1, MINPP1, JMJD1C-AS1, RAP1GAP, HPS1, KLF1, XPO7, AP2B1, SIX3-AS1, ABCG2,
ABCC4, ST13, GID4, PSORS1C2, TGM1, SPTA1, BTN1A1, RFESD, LOC100507073, NFIX, TMEM158, SACK1A, TBC1D22B, TSPO2, IGF2BP2, GLRX5, HBE1, GABARAPL2, LOC102724094, ANK1, MFSD2B, RIPOR3, MXI1, TEX46, LOC101926944,
GFUS, ATG4D, PLEK2, MZT2A, ACSM3, RPIA, CYSTM1, HK1, OSR1, PITHD1, FOXO4, ACSL6, PPME1, RSPO3, SHLD1, NME4, PCDHGA9, TNS1, CREG1, UBL5, TMEM150B, RMND5A, AK1, GSTA3, LINC00923,
WNK1, IFI27, LNX2, CPEB4, GMPR, PCMTD1, TSPAN5, LOC100287628, STOM, TAL1, OAS3, FURIN, TK1, TRAK2, TNP1, STRADB, TRIM10, SPTB, MAOA, ZNF346, FLJ41170, COX6A1P2, AGO2, MIMS2, PTTG1,
GSN-AS1, TAB3, SLC2A4, ESPNP, CLCN3, KCTD9, TLCD4, LOC100505478, ISG15, MCOLN1, AMFR, KREMEN2, PLVAP, GAPVD1, MBOAT2, HBG2, LPIN2, GCLC, SLC35F4, AHSP, FBXO34, DCUN1D1, CASC23, TERF2IP, UBE2H,
HEMGN, GADD45A, TMEM86B, ACP1, NHERF2, PSME4, PSMF1, CDK8, DNAJC6, BIRC2, RSAD2, CLRN1-AS1, CTRB1, LHB, FEM1A, NEUROG1, OXSR1, RUNDC3A, PEDS1-UBE2V1, POLR1D, OIT3, FKBP8, STAU1, RNF182, PGM2L1,
LAMB3, KDM7A, COMMD9, ENPEP, UBAC1, KANK2, ACP5, ORMDL3, PALD1, RANBP3L, CISD2, SNX3, TENT5C, SIAH2, YIPF6, HBBP1, TMEM9B, LOC100288860, C4A, ITLN1, MAP4K5, OPA1, ARC, SYT16, LOC100506821,
BDKRB2, TMEM255B, ABCB10, PTPRU, USP12, WDR26, GLUL, DNAJA4, DNAJB2, ISCA1, RWDD3, TMEM183BP, IFI44, PBX1, GYPA, POLL, DEPP1, SF3B3, TFDP2, MPP1, ERFE, OR8B2, LOC100506667, FNBP1L, LOC285819,
IGSF9, RNF175, LOC100507448, BABAM1, RHCE, ELOVL6, CA1, IFRD2, CA2, BRSK1, GSPT1, LOC100996425, SOX6, NSUN3, YBX3, ARL4A, SEC62, LOC101926915, SLC6A8, SEC14L4, GBX2, CHST2, SLC18B1, RANBP10, SLC25A37,
PRR5-ARHGAP8, RAB2B, PCGF5, SLC14A1, ALOX15, ZER1, EIF2AK1, SRSF8, KHDC1, ELOF1, HSPB1, SELENBP1, CHST8, GYPB, SLC2A1, CR1L, SRXN1, LOC283335, DDB1, S100P, NPRL3, KAT2B, ALAD, MRC2, UBE2O,
ALDH5A1, FKBP1B, PHOSPHO1, LOC100505711, KCNE2, KIAA0894, RNF14, FAXDC2, C6orf62, C9orf78, PCSK1N, UBXN10, SLC7A5, SLC16A1, PIK3R2, BMP10, OSBPL6, DSCR8, ATP1B2, FBXL4, SSBP3, ARR3, SLC4A1, DCAF10, HBZ,
KEL, CLIC2, SRRD, BPGM, CCNDBP1, GPR146, RAB6A, CRISP2, GOLGA6L6, MARCHF8, FAM117A, TSPAN7, UBQLN1, DMTN, POC1B, NDP, YOD1, RAB3IL1, NUCB1, RNF123, BCL2L1, SESN3, AIDA, CMPK2, HDGF,
MFN2, TBCEL, LHFPL2, ATG9A, LRRC2, OSBP2, ZFAND4, EPB42, SPDYA, MKRN1, XK, YIPF2, MBNL3, CTNNAL1, PHKA1-AS1, ATP6V1D, SLC22A4, AGBL5, LOC283665, PINK1, ZRANB1, CETN2, KRT1, BSG, MOSPD1,
NUDT4, ANKH, TMOD1, TANGO2, GDE1, GAL3ST4, PDC, RNF10, OR2W3, TCP11L2, LRRC8A, VPS37D, ZMAT2, PDCD10, TUBB3, KDM7A-DT, NTAN1, C9orf40, VCF1, PNP, TMEM14B, CDC27, CTSB, TMCC2, GPX4,
CTSE, ODAD4, DCAF12, PTPN20, RBX1, CD163L1, HROB, LOC101926996, PLBD2, HBQ1, RHAG, ASCC2, PPM1A, SOHLH1, HBD, MFHAS1, SLC6A10P, MAP2K3, IGF2, SERPINI1, LOC101928622, TPGS2, XIST, MARCHF3, STK11,
ODC1, NINJ2, DOC2A, ELL2, LOC100288438, SMOX, RIOK3, IFI44L, BCAM, DPCD, EPHA2, SMIM5, JAZF1, DCK, PRAC1, WNT7B, TFDP1, SLC6A19, GPX1, IL40, BNIP3L, RCOR3, SFRP2, RAD23A, RBM38,
HEPACAM2, PCTP

Down-regulated or lower (148):
- EIF3J-DT (EIF3J divergent transcript)
- AKR1C4 (aldo-keto reductase family 1 member C4)
- SLC18A1 (solute carrier family 18 member A1)
- LINC00307 (long independently transcribed non-coding RNA 307)
- APOF (apolipoprotein F)
- ABCB11 (ATP binding cassette subfamily B member 11)
- NCAPD3 (non-SMC condensin II complex subunit D3)
- TTC9 (tetratricopeptide repeat domain 9)
- ADAM2 (ADAM metallopeptidase domain 2)
- PI3 (peptidase inhibitor 3)
- POP5 (POP5 ribonuclease P/MRP subunit)
- LINC01007 (long independently transcribed non-coding RNA 1007)
- C5AR1 (complement C5a receptor 1)
- GPR19 (G protein-coupled receptor 19)
- P2RX7 (purinergic receptor P2X 7)
- TMEM117 (transmembrane protein 117)
- SLC2A6 (solute carrier family 2 member 6)
- LOC100287039
- SAC3D1 (SAC3 domain containing 1)
- DNAAF11 (dynein axonemal assembly factor 11)
- LOC100289061
- MMP9 (matrix metallopeptidase 9)
- FNDC11 (fibronectin type III domain containing 11)
- LOC100130468
- RPS4Y1 (ribosomal protein S4 Y-linked 1)
- DGKK (diacylglycerol kinase kappa)
- IL1R2 (interleukin 1 receptor type 2)
- PRMT6 (protein arginine methyltransferase 6)
- PMS2P4 (PMS1 homolog 2, mismatch repair system component pseudogene 4)
- DPEP3 (dipeptidase 3)
- TPPP3 (tubulin polymerization promoting protein family member 3)
- ENTPD3-AS1 (ENTPD3, EIF1B and MYRIP antisense RNA 1)
- ZBTB48 (zinc finger and BTB domain containing 48)
- PLCD1 (phospholipase C delta 1)
- LTF (lactotransferrin)
- LOC729083
- CDKN1C (cyclin dependent kinase inhibitor 1C)
- NHERF1 (NHERF family PDZ scaffold protein 1)
- RUNX1 (RUNX family transcription factor 1)
- LPP-AS2 (LPP antisense RNA 2)
- FRMPD3 (FERM and PDZ domain containing 3)
- ZDHHC12 (zDHHC palmitoyltransferase 12)
- LOC100506935
- CXCL8 (C-X-C motif chemokine ligand 8)
- BIK (BCL2 interacting killer)
- FBXL15 (F-box and leucine rich repeat protein 15)
- SLX4IP (SLX4 interacting protein)
- MSRB1 (methionine sulfoxide reductase B1)
- PTGS2 (prostaglandin-endoperoxide synthase 2)
- CDC42EP2 (CDC42 effector protein 2)
- LOC200772
- PKHD1L1 (PKHD1 like 1)
- LOC100130705
- NTS (neurotensin)
- CAMP (cathelicidin antimicrobial peptide)
- RADX (RPA1 related single stranded DNA binding protein, X-linked)
- CRISP3 (cysteine rich secretory protein 3)
- CXCR1 (C-X-C motif chemokine receptor 1)
- LOC100287497
- TCN1 (transcobalamin 1)
- LOC100128843
- TREX2 (three prime repair exonuclease 2)
- ITGA5 (integrin subunit alpha 5)
- CEBPB (CCAAT enhancer binding protein beta)
- LOC158863
- CFC1 (cryptic, EGF-CFC family member 1)
- CPNE2 (copine 2)
- PGLYRP1 (peptidoglycan recognition protein 1)
- C9orf163 (chromosome 9 putative open reading frame 163)
- HOXA1 (homeobox A1)
- MT-CO1 (mitochondrially encoded cytochrome c oxidase I)
- LOC100506922
- MCRIP1 (MAPK regulated corepressor interacting protein 1)
- TRAPPC12 (trafficking protein particle complex subunit 12)
- RNF144B (ring finger protein 144B)
- SLC25A44 (solute carrier family 25 member 44)
- ISL2 (ISL LIM homeobox 2)
- PROK2 (prokineticin 2)
- C19orf48P (chromosome 19 open reading frame 48, pseudogene)
- GGTA1P
- CFAP119 (cilia and flagella associated protein 119)
- CEACAM8 (CEA cell adhesion molecule 8)
- FZD6 (frizzled class receptor 6)
- GCA (grancalcin)
- IL1RAP (interleukin 1 receptor accessory protein)
- CXCR2 (C-X-C motif chemokine receptor 2)
- VTN (vitronectin)
- GRAMD1C (GRAM domain containing 1C)
- FAM209A (family with sequence similarity 209 member A)
- LOC257396
- DOLK (dolichol kinase)
- RAB36 (RAB36, member RAS oncogene family)
- CLEC4F (C-type lectin domain family 4 member F)
- IL3RA (interleukin 3 receptor subunit alpha)
- OR2H4P (olfactory receptor family 2 subfamily H member 4 pseudogene)
- LMAN2L (lectin, mannose binding 2 like)
- FAM174A (family with sequence similarity 174 member A)
- POLD2 (DNA polymerase delta 2, accessory subunit)
- UFSP1 (UFM1 specific peptidase 1)
- OLFM4 (olfactomedin 4)
- BPI (bactericidal permeability increasing protein)
- LILRA3 (leukocyte immunoglobulin like receptor A3)
- B9D2 (B9 domain containing 2)
- KRT72 (keratin 72)
- IGLL1 (immunoglobulin lambda like polypeptide 1)
- HAUS8 (HAUS augmin like complex subunit 8)
- TRMU (tRNA mitochondrial 2-thiouridylase)
- PRMT7 (protein arginine methyltransferase 7)
- KIAA0753 (KIAA0753)
- HSF2BP (heat shock transcription factor 2 binding protein)
- SIGLEC12 (sialic acid binding Ig like lectin 12)
- PDZD4 (PDZ domain containing 4)
- SCO1 (synthesis of cytochrome C oxidase 1)
- SHKBP1 (SH3KBP1 binding protein 1)
- LOC101927523
- MAP3K7CL (MAP3K7 C-terminal like)
- KDM5D (lysine demethylase 5D)
- REEP6 (receptor accessory protein 6)
- C3orf49 (chromosome 3 open reading frame 49)
- ENDOG (endonuclease G)
- INKA2 (inka box actin regulator 2)
- GSTZ1 (glutathione S-transferase zeta 1)
- SIGLEC10 (sialic acid binding Ig like lectin 10)
- DDIT3 (DNA damage inducible transcript 3)
- ZNF876P (zinc finger protein 876, pseudogene)
- DDX11L2 (DEAD/H-box helicase 11 like 2 (pseudogene))
- LOC100506114
- FLJ16779 (uncharacterized LOC100192386)
- PHKG2 (phosphorylase kinase catalytic subunit gamma 2)
- S100A11 (S100 calcium binding protein A11)
- FCGRT (Fc gamma receptor and transporter)
- KCNAB3 (potassium voltage-gated channel subfamily A regulatory beta subunit 3)
- DCANP1 (dendritic cell associated nuclear protein 1)
- H4C13 (H4 clustered histone 13)
- CHN1 (chimerin 1)
- CYBC1 (cytochrome b-245 chaperone 1)
- MAP7 (microtubule associated protein 7)
- LOC100129767
- WLS (Wnt ligand secretion mediator)
- TXLNGY (taxilin gamma Y-linked (pseudogene))
- TTTY2 (testis expressed transcript, Y-linked 2)
- HEATR3 (HEAT repeat containing 3)
- SMYD5 (SMYD family member 5)
- TNNI2 (troponin I2, fast skeletal type)
- SLPI (secretory leukocyte peptidase inhibitor)
- PPCDC (phosphopantothenoylcysteine decarboxylase)
- GPR20 (G protein-coupled receptor 20)
- XXYLT1 (xyloside xylosyltransferase 1)

Study: GSE16728
